Organism: Homo sapiens
Source: Harmonizome dataset NIBR DRUG-seq U2OS MoA Box Gene Expression Profiles
Set type: drug perturbation
Association: gene-drug perturbation associations by differential expression of gene following drug perturbation
Measurement: gene expression by RNA-seq

Increased expression (77):
- KISS1 (KiSS-1 metastasis suppressor)
- TGM2 (transglutaminase 2)
- ATP6V0B (ATPase H+ transporting V0 subunit b)
- HMGA1 (high mobility group AT-hook 1)
- SCD (stearoyl-CoA desaturase)
- HDAC5 (histone deacetylase 5)
- RPL18A (ribosomal protein L18a)
- MYL2 (myosin light chain 2)
- LRRC8A (leucine rich repeat containing 8 VRAC subunit A)
- DHCR7 (7-dehydrocholesterol reductase)
- MFSD2B (MFSD2 lysolipid transporter B, sphingolipid)
- TIMP1 (TIMP metallopeptidase inhibitor 1)
- FDPS (farnesyl diphosphate synthase)
- TRAP1 (TNF receptor associated protein 1)
- ID3 (inhibitor of DNA binding 3)
- ARPC1B (actin related protein 2/3 complex subunit 1B)
- SYTL3 (synaptotagmin like 3)
- SAA2 (serum amyloid A2)
- MT2A (metallothionein 2A)
- ITGB5 (integrin subunit beta 5)
- GUK1 (guanylate kinase 1)
- IFITM3 (interferon induced transmembrane protein 3)
- ITPA (inosine triphosphatase)
- MFGE8 (milk fat globule EGF and factor V/VIII domain containing)
- MVD (mevalonate diphosphate decarboxylase)
- GOLT1A (golgi transport 1A)
- RPL35 (ribosomal protein L35)
- PTP4A3 (protein tyrosine phosphatase 4A3)
- IL18 (interleukin 18)
- PHC2 (polyhomeotic homolog 2)
- ERG28 (ergosterol biosynthesis 28 homolog)
- RPL15 (ribosomal protein L15)
- FXYD5 (FXYD domain containing ion transport regulator 5)
- MVP (major vault protein)
- SCAND1 (SCAN domain containing 1)
- RPL28 (ribosomal protein L28)
- PPIB (peptidylprolyl isomerase B)
- RNF145 (ring finger protein 145)
- FAU (FAU ubiquitin like and ribosomal protein S30 fusion)
- RPS5 (ribosomal protein S5)
- DDIT4 (DNA damage inducible transcript 4)
- SPHK1 (sphingosine kinase 1)
- KCNN4 (potassium calcium-activated channel subfamily N member 4)
- CRYAB (crystallin alpha B)
- COX8A (cytochrome c oxidase subunit 8A)
- C19orf81 (chromosome 19 open reading frame 81)
- AGTRAP (angiotensin II receptor associated protein)
- RPS9 (ribosomal protein S9)
- GIT1 (GIT ArfGAP 1)
- FASN (fatty acid synthase)
- CIB1 (calcium and integrin binding 1)
- FADS2 (fatty acid desaturase 2)
- EIF4EBP1 (eukaryotic translation initiation factor 4E binding protein 1)
- PMEPA1 (prostate transmembrane protein, androgen induced 1)
- MBOAT7 (membrane bound acylglycerophosphatidylinositol O-acyltransferase MBOAT7)
- FES (FES proto-oncogene, tyrosine kinase)
- C6orf15 (chromosome 6 open reading frame 15)
- PLPP2 (phospholipid phosphatase 2)
- CD63 (CD63 molecule)
- TMEM160 (transmembrane protein 160)
- RPS7 (ribosomal protein S7)
- ALPL (alkaline phosphatase, biomineralization associated)
- SPINK4 (serine peptidase inhibitor Kazal type 4)
- RHOC (ras homolog family member C)
- SYNGR2 (synaptogyrin 2)
- TM4SF1 (transmembrane 4 L six family member 1)
- SSR4 (signal sequence receptor subunit 4)
- TSPAN4 (tetraspanin 4)
- SERF2 (small EDRK-rich factor 2)
- PLAUR (plasminogen activator, urokinase receptor)
- ZMPSTE24 (zinc metallopeptidase STE24)
- NNMT (nicotinamide N-methyltransferase)
- S100A9 (S100 calcium binding protein A9)
- TNNI3 (troponin I3, cardiac type)
- TSTD1 (thiosulfate sulfurtransferase like domain containing 1)
- CA9 (carbonic anhydrase 9)
- SCG5 (secretogranin V)

Decreased expression (59):
STRA6 S100A10 EIF5 POTEF RHOB JPT1 HSPA1A TPM1 ELAVL1 MAGED1 SDC2 RTKN2 CPA4 HNRNPAB ANXA2 RBM3 CCND2 ENO3 FTL DHRS2 EBNA1BP2 CYCS SNAPC1 ARL4D BUB1B
NPM1 HNRNPA2B1 TUBB CNN1 HNRNPM PTK2 CDC20 HAUS8 FOXS1 MAGEA3 ERH FUNDC2 PFDN1 PCMT1 TMCO1 MCUR1 DDX52 KRT75 TAGLN MRFAP1 MRPL20 FSTL1 TMSB4X DHX9 CCT5
NME1-NME2 YWHAZ HSP90AB1 EIF3B SRSF3 DNMT1 IGFBP6 RUVBL1 DNAJA1

Gene set: BC-09-XN48_10uM
Dose=10uM, 2-[[(1S,2R)-2-[4-[(4-chlorophenyl)methoxy]phenyl]cyclopropyl]amino]-1-(4-methylpiperazin-1-yl)ethanone, KDM1A/B targeting KDM1A (Novartis, 90654152)
Link: https://pubchem.ncbi.nlm.nih.gov/compound/90654152
